# LJP006 PC3 24H-dasatinib-0.12

Organism: Homo sapiens
Source: Enrichr library LINCS L1000 Chem Pert
Set type: genes differentially expressed after treatment with a drug or compound
Resource: https://clue.io/

Up-regulated or higher (40):
- ABHD6 (abhydrolase domain containing 6, acylglycerol lipase)
- AGR2 (anterior gradient 2, protein disulphide isomerase family member)
- ALDH2 (aldehyde dehydrogenase 2 family member)
- AQP3 (aquaporin 3 (Gill blood group))
- ASRGL1 (asparaginase and isoaspartyl peptidase 1)
- ATP9A (ATPase phospholipid transporting 9A)
- CA12 (carbonic anhydrase 12)
- CFI (complement factor I)
- CHN2 (chimerin 2)
- CPS1 (carbamoyl-phosphate synthase 1)
- DHRS2 (dehydrogenase/reductase 2)
- DPP4 (dipeptidyl peptidase 4)
- DUSP4 (dual specificity phosphatase 4)
- DUSP6 (dual specificity phosphatase 6)
- DYNLT3 (dynein light chain Tctex-type 3)
- EIF2S3 (eukaryotic translation initiation factor 2 subunit gamma)
- ELAPOR1 (endosome-lysosome associated apoptosis and autophagy regulator 1)
- FEZ2 (fasciculation and elongation protein zeta 2)
- FUT9 (fucosyltransferase 9)
- H2BC8 (H2B clustered histone 8)
- IGFBP5 (insulin like growth factor binding protein 5)
- IMPA2 (inositol monophosphatase 2)
- LYZ (lysozyme)
- PDCD4 (programmed cell death 4)
- PEG3 (paternally expressed 3)
- PEX11A (peroxisomal biogenesis factor 11 alpha)
- PHKA1 (phosphorylase kinase regulatory subunit alpha 1)
- S100P (S100 calcium binding protein P)
- SAT1 (spermidine/spermine N1-acetyltransferase 1)
- SEL1L3 (SEL1L family member 3)
- SLC2A10 (solute carrier family 2 member 10)
- SPDEF (SAM pointed domain containing ETS transcription factor)
- TFF1 (trefoil factor 1)
- TFF3 (trefoil factor 3)
- TIAM1 (TIAM Rac1 associated GEF 1)
- TMT1A (thiol methyltransferase 1A)
- TNFRSF21 (TNF receptor superfamily member 21)
- TPPP3 (tubulin polymerization promoting protein family member 3)
- TSPAN8 (tetraspanin 8)
- TXNIP (thioredoxin interacting protein)

Down-regulated or lower (38):
- CAV2 (caveolin 2)
- IFRD1 (interferon related developmental regulator 1)
- CAV1 (caveolin 1)
- UCHL1 (ubiquitin C-terminal hydrolase L1)
- IL13RA2 (interleukin 13 receptor subunit alpha 2)
- CENPU (centromere protein U)
- FOXO1 (forkhead box O1)
- FEZ1 (fasciculation and elongation protein zeta 1)
- SIK1 (salt inducible kinase 1)
- MYH10 (myosin heavy chain 10)
- IGFBP3 (insulin like growth factor binding protein 3)
- TP63 (tumor protein p63)
- CXCL5 (C-X-C motif chemokine ligand 5)
- SAMD4A (sterile alpha motif domain containing 4A)
- CEP15 (centrosomal protein 15)
- CSTA (cystatin A)
- CXCL8 (C-X-C motif chemokine ligand 8)
- PTHLH (parathyroid hormone like hormone)
- FST (follistatin)
- RGS20 (regulator of G protein signaling 20)
- STUB1 (STIP1 homology and U-box containing protein 1)
- SNAI2 (snail family transcriptional repressor 2)
- PEA15 (proliferation and apoptosis adaptor protein 15)
- PTGER4 (prostaglandin E receptor 4)
- TCFL5 (transcription factor like 5)
- RAB38 (RAB38, member RAS oncogene family)
- ETS1 (ETS proto-oncogene 1, transcription factor)
- TGFBI (transforming growth factor beta induced)
- PLAT (plasminogen activator, tissue type)
- ALOX5AP (arachidonate 5-lipoxygenase activating protein)
- YWHAH (tyrosine 3-monooxygenase/tryptophan 5-monooxygenase activation protein eta)
- CDH1 (cadherin 1)
- CXCL1 (C-X-C motif chemokine ligand 1)
- L1CAM (L1 cell adhesion molecule)
- CHN1 (chimerin 1)
- AMIGO2 (adhesion molecule with Ig like domain 2)
- AREG (amphiregulin)
- PEG10 (paternally expressed 10)
